Set: Sulbactam-671 mg/kg in Saline-Rat-Kidney-3d
Species: Rattus norvegicus
Database: Enrichr library DrugMatrix
Set type: genes differentially expressed in rat or human cells and tissues after a compound
Resource: https://ntp.niehs.nih.gov/drugmatrix/

Up-regulated or higher (305):
Aadat, Acaa2, Acadl, Acadm, Acads, Acat1, Acsm2, Actl6a, Add3, Adipor2, Adora3, Ahcy, Amfr, Ammecr1l, Ankrd37, Anpep, Anxa1, Apoo, Araf, Arl6ip5, Asgr2, Aspa, Atp1b1, Atp2b1, Atp5f1a,
Atp6v0b, Atp6v0e2, Atp6v1c1, Baiap2, Bcr, Bdh2, Bpnt1, C1qb, C1qc, Card19, Ccn2, Cd74, Cdc50a, Cdhr5, Cib1, Cipc, Cisd2, Cldn3, Clk4, Cltrn, Cmbl, Cmtr1, Cnn3, Cnppd1, Col4a5,
Col6a3, Cops4, Cotl1, Cox7b, Cpeb4, Crb3, Csgalnact2, Csrp1, Cstb, Ctsl, Cul3, Cxcl10, Cxcl11, Dab2ip, Dao, Dcxr, Ddc, Ddx27, Dennd4c, Depp1, Diaph1, Dnaja2, Dnajb9, Dnajc15, Dnpep,
Dohh, Dpp7, Dram2, Dus1l, Echs1, Eef1b2, Eif2s1, Eif2s2, Eif4a1, Eif5, Elovl1, Emc2, Emc3, Epb41l5, Eps8, Etf1, Ethe1, Etnk1, Ezr, Fahd2a, Fbp1, Fhl1, Fkbp5, Fth1, Furin,
G3bp2, Gal, Gbe1, Gc, Gclc, Gda, Gdf15, Ggh, Glod5, Glrx3, Glul, Gnmt, Gpx3, Grhpr, Gstp1, Gucy1b2, Hadh, Hadhb, Hbp1, Hdac6, Herpud1, Hexa, HIST1H4B, Hmga2, Hopx,
Hpgd, Hsd17b10, Hspbap1, Ibsp, Igfbp3, Ikzf5, Immt, Ipmk, Irak2, Itpa, Kat14, Kcna2, Kgd4, Klf9, Klk1b3, Kmt2b, L3mbtl2, Lactb2, Lage3, Lamb1, Lamp1, Litaf, Lmcd1, LOC103690178, LOC120101643,
LOC302085, Lrpap1, Ltap1, Lypla1, Lyz2, Memo1, Mgp, Mgst1, Mmp11, Mpdu1, Mpp1, Mrpl16, Mrpl9, Mrps23, Mrps33, Mrps7, Msrb1, Napa, Nat8f3, Ndrg1, Ndufa10l1, Ndufb5, Ndufb8, Nedd4l, Nifk,
Ninj1, Nlgn2, Nme1, Nop53, Nop9, Nt5e, Nubp1, Pacc1, Pacsin2, Pah, Pbld1, Pcca, Pecr, Pef1, Per1, Pfdn1, Pfdn5, Pitpnb, Plac8, Plpp3, Pmpca, Pnpla2, Popdc2, Ppcs, Psmb4,
Psmb7, Psmd12, Psmd2, Psme4, Pxmp4, Rab11fip5, Rab17, Raly, Ran, Rapgef5, Rarres2, Rbbp7, Rbis, Rbp1, Rdh16, Rela, Ren, RGD1563521, Rhcg, Rhoc, Rin2, Rnf19a, Rpl12, Rpl32, Rpl6,
Rps10, Rps15, Rps17, Rps19, Rps20, Rpsa, Rtcb, Rufy1, Samm50, Sar1b, Scnm1, Sdhb, Sdhd, Selenof, Selenoh, Selenop, Selenow, Sert1, Sertad1, Siral2, Slc19a1, Slc22a18, Slc25a10, Slc25a33, Slc37a4,
Slc4a4, Slc6a18, Smad5, Snx5, Sparc, Spsb1, Sptbn1, Srxn1, Ssr2, St3gal5, Stat3, Stmn1, Supv3l1, Swi5, Sypl1, Tacr1, Tagln2, Tbc1d10a, Tfam, Tm9sf2, Tmem147, Tmem14c, Tmem252, Tmem256, Tmem39b,
Tnfrsf12a, Tns1, Tpcn1, Tpm4, Trak1, Tsc22d1, Tsc22d3, Tsc22d4, Tsku, Tst, Ttc1, Txndc15, Txnip, Uba2, Ube2b, Ube2z, Ubl3, Ugdh, UGT1A6, Use1, Usp2, Vmp1, Wdfy1, Wdr1, Xpo1,
Yipf1, Ywhae, Zc3h15-ps3, Zfand6, Zfp354a

Down-regulated or lower (295):
Abhd14a, Abhd14b, Abhd8, Acadvl, Acox1, Acss2, Adi1, Ak3, Akr1b1, Akr7a3, Alas2, Amacr, Anapc5, Ankrd13c, Anp32a, Anp32e, Anxa5, Ap2m1, Apoe, Arf4, Arhgdib, Arid2, Arl8b, Asic3, Atp1b3,
Atp5f1c, Atp5mc1, Atp5mc2, Atp5pb, Atp5po, Atp6ap2, Bcap31, Bcas2, Bckdhb, Bkgd, Bri3, Bsg, Btbd2, C13h1orf116, C1galt1c1, C1qbp, C5h1orf174, C5h1orf210, Calm2, Calm3, Ccdc126, Ccdc47, Ccl6, Ccng1, Cdc42,
Cdipt, Ces1c, Cfl1, Chchd3, Chmp5, Churc1, Cisd1, Cisd3, Cmpk1, Cndp1, Coa5, Copb2, Cops9, Cox5a, Cpped1, Crtap, Cryab, Ctbp1, Cth, Ctsh, Cx3cl1, Cxcl12, Cxxc5, Cyb5a, Cycs,
Cyp4a8, D2hgdh, Dapk1, Ddit4l, Decr1, Degs1, Dpp4, Dsp, Dusp2, Dusp7, Dynll1, Eci3, Eef1g, Egf, Enpep, Epcam, Ephx2, Fads3, Fahd1, Farsb, Fbxw11, Fen1, Fh, Fhl2, Flna,
Fmc1, Fmo1, Folr1, Fos, Fxyd2, G0s2, G6pc1, Galnt11, Gatm, Gclm, Gga3, Ghdc, Glmp, Gsta2, Gstt3, Haao, Hao2, Hcfc1r1, Higd2a, Hk1, Hmgb1, Hmgn3, Hnmt, Hnrnpm, Hrg,
Hsbp1, Hsd11b2, Hspa8, Hspe1, Id2, Id3, Idh3g, Igfbp5, Ing4, Inmt, Ip6k1, Isyna1, Itm2c, Jagn1, Kank1, Katnbl1, Klc4, Pnp, L1cam, Lamp2, Lrp2, Maf, Map2k1, Map4k3, Mavs,
Mdh1, Mecom, Med20, Mesd, Micos10, Mpc1, Mpst, Mrfap1, Mrpl18, Mrps5, Mtarc2, Mvk, Myadm, Myh9, Ndel1, Ndufb10, Ndufb11, Ndufb7, Nedd4, Nedd8, Nek7, Nherf1, Nipsnap1, Npm1, Nr1h4,
Nrep, Nudt4, Odc1, Osbpl9, Ostf1, P4hb, Pabir1, Papolb, Papss1, Pccb, Pck1, Pcolce, Pdzk1ip1, Perp, Pgam1, Pgap6, Pld2, Plod2, Pnrc2, Pole4, Ppp1cc, Ppp1r1a, Prc1, Prdx1, Prdx2,
Prelid1, Prodh2, Prph, Prss8, Psma1, Psmd11, Psmd6, Ptgds, Ptger3, Pttg1ip, Pyroxd2, Rab11b, Rab29, Rack1, Rap1gap, Retsat, RGD1561181, RGD1564906, Rheb, Ripk4, Rnasek, Rnf5, Rnpep, Rpl21, Rpl23,
Rpl39, Rps3a, Rps6, Rps8, Rraga, Rtl8a, S100a1, S100a4, Scp2, Sema6a, Septin4, Serp1, Shmt2, Slc22a1, Slc22a2, Slc25a3, Slc25a30, Slc25a4, Slc38a2, Slc3a1, Slc52a2, Smagp, Smpd1, Snrpel1, Snw1,
Sod1, Son, Sostdc1, Spcs3, Spp2, Srm, Srsf5, Stmp1, Suclg1, Sult1c2a, Sumo3, Tacstd2, Taldo1, Tardbp, Tbce, Tceal9, Tcp1, Tff3, Thada, Thap3, Thap4, Timm17a, Timm21, Timm23, Tln1,
Tmed10, Tmed9, Tmem204, Tmem50a, Tmpo, Tpt1, Trim28, Tspan12, Tspan3, Ubqln4, Ufsp2, Umod, Vdac3, Vegfb, Vps29, Wdr11, Xpo7, Xylb, Ypel3, Zfp36l1
